Organism: Homo sapiens
Source: BioGRID ORCS
Library: CP1658 custom Cas9-CRISPR KO library (Rebendenne, 2022) (CRISPRn, knockout, Cas9)
Format: Pool, positive and negative selection
Genes scored: 607
Analysis: Log2 Fold Change (L2FC)
Hit criterion: Score.1 (Z-score) > 1.96 OR Score.1 (Z-score) < -1.96
Study: Rebendenne A (2022), PMID 35879413

Hits (87):
- ACE2 (angiotensin converting enzyme 2): Z-score 6.08
- HSPA5 (heat shock protein family A (Hsp70) member 5): Z-score 5.05
- VPS35 (VPS35 retromer complex component): Z-score 4.2
- KMT2D (lysine methyltransferase 2D): Z-score 3.94
- ASCC3 (activating signal cointegrator 1 complex subunit 3): Z-score 3.81
- CDC42 (cell division cycle 42): Z-score 3.5
- EP300 (EP300 lysine acetyltransferase): Z-score 3.33
- SNX27 (sorting nexin 27): Z-score 3.17
- MEN1 (menin 1): Z-score 2.88
- FBXO11 (F-box protein 11): Z-score 2.84
- CREBBP (CREB binding lysine acetyltransferase): Z-score 2.83
- PRDM4 (PR/SET domain 4): Z-score 2.73
- SMARCA4 (SWI/SNF related BAF chromatin remodeling complex subunit ATPase 4): Z-score 2.71
- SF1 (splicing factor 1): Z-score 2.53
- HNF1B (HNF1 homeobox B): Z-score 2.53
- MED14 (mediator complex subunit 14): Z-score 2.49
- CHMP2A (charged multivesicular body protein 2A): Z-score 2.45
- RMC1 (regulator of MON1-CCZ1): Z-score 2.45
- VPS29 (VPS29 retromer complex component): Z-score 2.38
- NDUFA2 (NADH:ubiquinone oxidoreductase subunit A2): Z-score 2.3
- PYURF (PIGY upstream open reading frame): Z-score 2.28
- ANAPC11 (anaphase promoting complex subunit 11): Z-score 2.25
- KDM6A (lysine demethylase 6A): Z-score 2.23
- VPS26A (VPS26 retromer complex component A): Z-score 2.23
- EGLN1 (egl-9 family hypoxia inducible factor 1): Z-score 2.21
- UQCRC1 (ubiquinol-cytochrome c reductase core protein 1): Z-score 2.18
- PITX1 (paired like homeodomain 1): Z-score 2.17
- BCS1L (BCS1 ubiquinol-cytochrome c reductase complex chaperone): Z-score 2.14
- CTSL (cathepsin L): Z-score 2.12
- EXOC2 (exocyst complex component 2): Z-score 2.12
- GNPTAB (N-acetylglucosamine-1-phosphate transferase subunits alpha and beta): Z-score 2.03
- RAB14 (RAB14, member RAS oncogene family): Z-score 2.02
- PCBD1 (pterin-4 alpha-carbinolamine dehydratase 1): Z-score 2.01
- TAF5L (TATA-box binding protein associated factor 5 like): Z-score -1.97
- ANKRD49 (ankyrin repeat domain 49): Z-score -1.97
- CDAN1 (codanin 1): Z-score -1.98
- HIRA (histone cell cycle regulator): Z-score -2.01
- TIMM29 (translocase of inner mitochondrial membrane 29): Z-score -2.03
- DPY30 (dpy-30 histone methyltransferase complex regulatory subunit): Z-score -2.04
- TADA2B (transcriptional adaptor 2B): Z-score -2.05
- VRK1 (VRK serine/threonine kinase 1): Z-score -2.05
- ATP6AP2 (ATPase H+ transporting accessory protein 2): Z-score -2.12
- SMG5 (SMG5 nonsense mediated mRNA decay factor): Z-score -2.13
- DRG1 (developmentally regulated GTP binding protein 1): Z-score -2.21
- ATP6AP1 (ATPase H+ transporting accessory protein 1): Z-score -2.22
- AP2M1 (adaptor related protein complex 2 subunit mu 1): Z-score -2.25
- SNUPN (snurportin 1): Z-score -2.33
- PSTK (phosphoseryl-tRNA kinase): Z-score -2.5
- HHEX (hematopoietically expressed homeobox): Z-score -2.66
- TKT (transketolase): Z-score -2.7
- PGAM1 (phosphoglycerate mutase 1): Z-score -2.76
- DDX1 (DEAD-box helicase 1): Z-score -2.78
- TAF1C (TATA-box binding protein associated factor, RNA polymerase I subunit C): Z-score -2.91
- VPS28 (VPS28 subunit of ESCRT-I): Z-score -3.19
- CHORDC1 (cysteine and histidine rich domain containing 1): Z-score -3.21
- TOP3A (DNA topoisomerase III alpha): Z-score -3.24
- TRNT1 (tRNA nucleotidyl transferase 1): Z-score -3.34
- LSM11 (LSM11, U7 small nuclear RNA associated): Z-score -3.4
- METTL14 (methyltransferase 14, N6-adenosine-methyltransferase non-catalytic subunit): Z-score -3.42
- WDR7 (WD repeat domain 7): Z-score -3.48
- TRIM39-RPP21 (TRIM39-RPP21 readthrough): Z-score -3.53
- VTA1 (vesicle trafficking 1): Z-score -3.68
- VMA12 (vacuolar ATPase assembly factor VMA12): Z-score -3.72
- TXN (thioredoxin): Z-score -3.81
- XRCC3 (X-ray repair cross complementing 3): Z-score -3.81
- SNRNP40 (small nuclear ribonucleoprotein U5 subunit 40): Z-score -4.05
- DNAJC11 (DnaJ heat shock protein family (Hsp40) member C11): Z-score -4.06
- ALDOA (aldolase, fructose-bisphosphate A): Z-score -4.18
- DNLZ (DNL-type zinc finger): Z-score -4.23
- ADAT2 (adenosine deaminase tRNA specific 2): Z-score -4.35
- RPP21 (ribonuclease P subunit p21): Z-score -4.37
- SEC22B (SEC22 homolog B, vesicle trafficking protein): Z-score -4.42
- HSCB (HscB mitochondrial iron-sulfur cluster cochaperone): Z-score -4.46
- DCTN5 (dynactin subunit 5): Z-score -4.67
- NELFB (negative elongation factor complex member B): Z-score -4.67
- TEDC1 (tubulin epsilon and delta complex 1): Z-score -4.69
- DCPS (decapping enzyme, scavenger): Z-score -4.73
- CMPK1 (cytidine/uridine monophosphate kinase 1): Z-score -4.82
- RTCB (RNA 2',3'-cyclic phosphate and 5'-OH ligase): Z-score -5.26
- VPS25 (vacuolar protein sorting 25 homolog): Z-score -5.29
- NDOR1 (NADPH dependent diflavin oxidoreductase 1): Z-score -5.57
- SRRD (SRR1 domain containing): Z-score -5.86
- MVD (mevalonate diphosphate decarboxylase): Z-score -5.97
- HEMK2 (HemK methyltransferase 2, ETF1 glutamine and histone H4 lysine): Z-score -6.27
- PGK1 (phosphoglycerate kinase 1): Z-score -6.3
- DAZAP2 (DAZ associated protein 2): Z-score -8.77
- PLSCR1 (phospholipid scramblase 1): Z-score -9.35

Screen: Increased/decreased resistance to virus in Huh-7.5.1-ACE2, Virus: SARS-CoV-2 ( isolate BetaCoV/France/ IDF0372/2020) 0.005 MOI
A  secondary CRISPR knockout screen using a custom Cas9-CRISPR KO library (CP1658) was carried out in Huh-7.5.1-ACE2 cells overexpressing ACE2 exposed to the SARS-CoV-2 isolate BetaCoV/France/IDF0372/2020.  Secondary screens identified enriched proviral gene hits (positive scores) and depleted antiviral gene hits (negative scores) and validated the genome-wide screens.
Cells: Huh-7.5.1-ACE2 (Hepatoma Cell Line)
Setup: Virus Exposure, 8 Days, Virus: SARS-CoV-2 ( isolate BetaCoV/France/ IDF0372/2020) 0.005 MOI
Phenotype: response to virus
